# ZEB1 (DataSet_01_232)

Organism: Homo sapiens
Source: KnockTF
Method: differential expression after knockdown or knockout of a transcription factor or cofactor; direction is not given

Most changed genes, in the source's order (500):
CDH1, EPCAM, ZNF165, CDS1, LRATD2, AREG, F11R, IL6, GBP1, GJB2, F2RL1, EPPK1, PI15, S100A14, S100P, MAP2, LY75, RNF7, BIK, SPINK4, SLC44A3, DIRAS3, GPNMB, ECM2, ARRDC4,
CCN1, OLFML2A, KRT19, P3H1, MPZL3, COXFA4L3, DRC9, OVOL2, MARVELD3, LAMB3, TCN1, EREG, NEXN, GALNT3, DIPK2A, ATF3, TMEM87B, LPL, IFIH1, MYADM, SH3YL1, CLDN1, GFPT2, FA2H, RAB30,
UBE2Q2, IL11, ERBB3, SLC16A6, EXPH5, STYK1, RABAC1, FAM43A, TMT1A, TRIM29, CCL20, MARVELD2, SAMD4A, PATJ, CCDC68, FAS, PSTPIP2, PTGER4, S100A2, PKP3, SH2D3A, PPP2R3A, SACK1B, BTC, SLC41A2,
TC2N, MUC1, MPP7, STEAP1, CLU, KRT80, MNS1, RAMAC, C1S, PKP2, ALPK2, CDCP1, TPPP, VWA5A, FGD4, SERPINB5, IL18, NEDD9, OCLN, OLR1, B3GNT5, OSMR, ELOVL3, PER2, DUSP5,
RAB26, BEX2, CCND1, CXCR4, ADGRG1, GLIPR1, PTPRJ, TIMM17A, ZBED6, TMEM154, ANKRD36B, PDK4, MREG, TOGARAM2, SPINK5, AOX1, ERCC1, ALDH3A1, CDK6, TRIB1, NANOS1, CRISPLD2, ZNF91, RBKS, PROC,
WDR25, LGALS1, MAL2, CXCL16, TNFAIP3, BIRC3, DKK3, NNMT, DCAKD, CCDC117, CLEC1B, FKBP1B, FRMD3, NAMPT, CNKSR3, GCA, TIPE2, C11orf96, KCNJ15, YPEL2, GBP3, FST, CFAP263, ROR1, WIPF1,
MFAP2, DDX60L, ARHGAP18, SAMD12, DIO2, SPRY2, DGKZ, ID2, GDF15, TFAP2C, TIMP4, GREM1, GJA1, P4HA1, INPP5E, FADS2, DYNLRB2, ZNF204P, C5orf24, SLC2A3, TSPAN8, NDRG1, MATR3, CNPY4, PRPF3,
NCKAP1, PDZD2, GPR160, FAM110C, PLSCR4, RIPK4, B4GALT6, RAB24, TFPI2, GPSM1, COL1A1, CREG2, SPINT1, WWC3, EHD4, FBXW11, FAP, THBS1, SLC1A1, ASZ1, RAPGEF4, C6orf132, F3, RDX, TMEM205,
PDGFRL, XPR1, COL5A2, SPINK13, CDH9, SCOC, TMEM218, C4BPB, THRB, ANK3, DPY19L1, RARRES2, KIF9, PHLDB2, DNAJC12, LRRC8B, SCNN1A, TLCD2, DENND2D, BSPRY, LOC100132891, WFDC1, PNRC2, GALNS, RASSF9,
MAFB, MGLL, CCNE2, PLAC1, BNIP3, COBLL1, FUT1, LRP4, LINGO2, IGFBP6, ENDOD1, DLX1, ARHGAP22, EMP3, TNFRSF21, PLCB1, MACIR, KCNG1, NALCN, QPCTL, MYPN, HTRA1, BMAL1, SLC1A3, HOXA10,
ACP4, CXXC5, INAVA, ST14, AHR, LIMA1, ARSJ, ITGA2, IL15RA, CHST11, MVP, LNP1, ZFP36, MAOB, ANKRD28, CPM, CTHRC1, SPINT2, ATG5, DHRS1, LY6G6E, PLOD2, APOBEC3B, CAMK2N1, ALDH1L2,
GPT2, COL5A1, TMEM141, ATP6V1C2, ANO2, APOC1, GRPEL2, CSTA, TSSK1B, PDE2A, DSP, GPR183, FHDC1, ZNF418, AVPR1A, MAK16, ELMO1, RFK, LRATD1, WWC1, MAP3K20, EMX1, PPL, LAMP3, SELENON,
FOXD1, EML1, MYO6, THAP10, MALAT1, FNDC11, KDELR3, SOD2, GAS1, TACC1, MUC16, TOX, OSCP1, RNASE4, SIRPD, RNF125, ATF7IP2, ELAPOR1, SMPDL3A, ZDHHC20, SPIN4, ENO3, UCN2, LPIN2, MST1R,
H2AC8, FEM1C, KLHL28, ZNF600, PARP12, ANG, TBX15, IFI44, RFLNB, SNX10, NFKBIZ, HOTAIR, UNKL, RCAN3, TBCE, ZNFX1, PRR15, SULF2, SLC36A1, RALGPS2, MEX3B, CRLF1, CMTM8, RBP7, CRISPLD1,
PRSS12, CXCL2, CLDN7, DERL3, CCDC106, TNFSF9, BARX1, YRDC, DCBLD1, HSD11B2, MBP, TOM1L1, NPTN, NFIL3, VSIG10L, INPP5A, CXCL3, C12orf57, CEBPD, ASPH, SERPINI1, SLC20A2, SP140L, ICA1, SLC5A8,
NRG4, GPRC5A, WDR87, STN1, PIERCE1, RNF144B, APOL5, ZSWIM5, PPEF1, CARD16, GCH1, CNRIP1, DAB1, SHROOM3, CNTNAP1, TADA1, TPM1, CTSF, ODAD1, HSPA2, MEF2C, FRA10AC1, RAMP1, POGLUT2, S100A10,
TRIM6, GATA6, TNNC1, NPM2, INPPL1, LONRF1, CD70, LINC02381, PTPRR, ANGEL2, PTGS2, GLUL, RFTN1, STAT3, ORC3, KRT18, C5orf15, CYP27C1, TNNI3K, PITPNM3, FBP2, LSM6, GBP2, CMTM7, FAM133A,
IFNE, ST8SIA4, HSD17B6, ABHD5, BAAT, DMKN, PHTF2, CYRIB, PTGS1, TBC1D9, BMPER, RPS6KB1, CMTM4, STS, EPOR, GALR2, ADA, PLAG1, PHF10, MRS2, UPP1, SELENBP1, PSCA, BAIAP2L1, GALNT12,
KRT8, AGFG1, MCF2L, FYCO1, PRKCZ, PROCR, GJD2, FRMD4B, SPAG4, LHFPL6, HSF2BP, TUFT1, UGCG, RAB27A, RLN2, JAG1, CYP27B1, PIGA, LRRC23, POLR3B, GLCE, LLGL2, CCNG2, MALL, FBXO25,
CCN3, TSPAN1, UQCC4, DCP2, MAGEA10, EDNRA, KLHL3, PDCD2L, RRAD, PDLIM5, TPD52L1, TMBIM4, SLC20A1, WIPI1, SH3BP5, SGPL1, GATD1, MIX23, FGFBP1, S100A4, POP1, ADAMTS1, STK16, TMEM267, CSRP1
